# Light Synchronise Clocks Autonomously GSE115104 2

Organism: Mus musculus
Source: Enrichr library RNAseq Automatic GEO Signatures Mouse
Set type: genes differentially expressed between conditions of a GEO RNA-seq study

Up-regulated or higher (250):
BC029722, Mettl9, Gm10643, Gstm6, Gm8080, Sdr9c7, Hdac2, Rassf9, Nkd2, Sc5d, H2-DMb2, Fez1, Aifm3, GM43738, Vtcn1, Arl15, Svip, Igfl3, Rassf6, Arhgap9, Cyp3a13, Slc22a21, Plagl1, Gm11992, Mmut,
Cass4, Lancl1, Adpgk, Trappc2, Mrpl16, Serpinb13, Adh6b, Ruvbl1, Mospd2, Dbt, Sqle, Serpinb12, Capn9, Pnkd, Lyz2, Bpifc, Zng1, Naa20, Sgsm2, Nalcn, AI597479, Hoxc8, Sybu, Siglecf, Rec8,
Ube2e2, Ammecr1, Ugt1a6a, Ercc6l2, Map9, Cyb5b, Ccl6, Gstk1, Stfa1, Wdr75, Arhgap24, Idi1, Scd2, Acot1, Dbi, Hpdl, Duxbl1, Dgkk, Nsg1, Slc46a2, Pnpla1, Gad2, Lars1, Naa38, Thoc5,
Pdcl, Tdh, Slurp2, Smn1, Gcat, Atp1b2, Bzw2, Asb4, Pes1, Lrriq3, Agpat5, Xrcc4, Nhlrc1, Pmvk, Ttc22, Hmgcs1, Dusp28, Tgm3, Ptger3, Sh3tc1, Ajm1, Fcgr3, Cyp2b19, Nek4, Catspere2,
Ffar2, Sdhb, Endou, Stk38l, Mpeg1, Pak3, Ndufa10, Wars1, Gtf2h4, Cdr2, BC100530, Rab32, Nars2, Parvg, Rcc2, Tdg, Lmo2, Rarb, Cct3, Mt4, Cd19, Cep43, Mrpl47, Adh6a, Ldhb,
Kazald1, Cp, Mylk3, Cpm, Slc37a2, Wdpcp, Gjb6, Marchf1, Nudcd2, Slc71a2, Ptrhd1, Wfdc21, Crabp2, Psmd13, Xpnpep2, Sdr16c5, Mmp2, Lrrc32, Plekhg1, Erhrt-ps, Col3a1, Gm9696, Exoc6, Sh3bp5, Nav3,
Serpinb3b, Ugt1a7c, Tmem178b, Abhd17c, Tnfsf13, Id1, Insyn2b, Dpep2, Tomm70a, Gsta2, Tspan6, Vnn1, Sacm1l, Uqcc1, Zc3h12d, Chrnb4, Pum3, Cpsf3, Sec23ip, Gm5687, Steap4, Skint9, Lratd2, Uqcrc2, Flrt1,
Ebag9, Prr22, Krt1, Tmem268, Krt2, Hoxc4, Coa7, Trmt10a, Tmem184c, Stx19, Gpx2, Slc25a5, Btbd8, Trim71, Stfa3, Ano7, Or14p1, Uri1, Cln8, Sec14l2, Slc27a2, Plgrkt, Plvap, Coxfa4, Btk,
Abhd17b, Mpp7, Wfdc18, Dhcr7, Npl, Ppp1r8, Cfap36, Aspg, Trib3, Tifab, Cisd2, Fam3b, Pdk3, Vnn3, Qpct, Haus7, Rbm34, Gm6061, Rnf170, Bcl2l14, Mycbp, Dnajc15, Card9, Tmem218, Metap2,
Alox12, Ift74, Gm12424, Nudt19, Kbtbd7, Nrap, Aadacl2fm1, Ttk, Pik3r3, Pigw, Polr3h, Rpsa-ps9, Bag2, Dph3, Trim30a, Serpinb3a, Iftap, Tmem69, Dnajc2, Trank1, Bfsp1, Bacc1, Ahcyl2, Amer2, Degs1

Down-regulated or lower (249):
Gm18014, Eda, Osmr, Hmga2, Hpse, Abhd16b, Sgcd, Dqx1, Msantd2, Plxna3, Glis2, Axl, Zbed6, Cyp17a1, Arhgef28, Cnnm1, Afap1l1, H4c14, BC030499, Klf12, Inpp5e, Tenm4, Ano6, Raf1, Col20a1,
Sds, Ca9, Fryl, Gm17796, Zfp365, Ppp1r9a, Nxph4, Hsd11b1, Slc17a9, Piezo1, Angptl2, Fcgbpl1, Gm6345, Gm13090, Lypd6, Gm12106, Mcam, Tcerg1l, Steap3, Ccdc80, RP24-96N12.4, Pde5a, Nav2, Kbtbd11, Efna1,
Pgk1, Ikzf2, Sh2d4b, Ctnna3, Atp1b1, Mapk11, Myo1c, 4931429L15Rik, Marveld3, Mlxip, Peak1, Pde1b, Btbd7, Pfkfb3, Gcnt4, Itga1, P4ha1, Egln1, Ctsb, H2-T27, Niban3, Ptprg, Ceacam3, Arfgap3, Higd1a,
Agr3, Foxj2, Ctrc, Appl1, Plekhg2, Pfkl, Mab21l4, Tll1, 1700001J11Rik, Ralgapa2, Gpi1, Tnrc6c, Gm10113, Cutal, Cttnbp2, Rasgrf1, Plk5, Tmtc2, Jph1, Qrfprl, Crlf1, Gm16487, BC094916, Sgsm1, Wipf3,
Amotl1, Ifi209, Rnf38, Kdm3a, Prkd1, Kcnip2, Atp10a, Cacnb3, Gabra2, Tle6, Shroom2, Csnk1g1, Nup210l, Ifitm6, Syk, Sult5a1, Gtpbp2, Traf5, Nbeal1, Foxn3, Cmip, Stk32a, Uap1l1, Csnk1e, Aldoc,
Tpi1, Bnip3, Gm3755, Gabrp, Arhgap44, Slc1a1, Abhd4, Pafah1b3, Gnao1, Dgka, Eno1, Kctd9, Il17rd, Cimip5, Amhr2, Spink10, Egln3, Sfswap, Celf2, Gm5380, Plekha3, Pkm, Mcc, Vegfa, Zxdc,
Rspo3, Gabrr2, Tdrd1, Teddm1b, Rgs11, Arhgap29, Tbc1d2, Tnk1, Grn, Ccdc141, Trim63, Lcor, Gm17147, Lrrc3, Slc27a3, Ccdc30, Coxfa4l2, Ankrd37, Zhx3, Mtus1, Slc9a1, Mill2, Hs3st3b1, Utrn, Cgref1,
Slc16a3, Wnt16, Igf1r, Grid1, Ralgps1, Syne1, Chrnb1, Cyp2w1, Garre1, Cd55, Zc3h11a, Kif5c, Yap1, Cd59a, Ablim2, Obscn, Pla2r1, Prr13, Grtp1, Itih5, Dmrta1, Ivns1abp, Atp8b2, Man2b2, Cyp2s1,
Arhgef1, Rtl8c, Bcl11a, Pde7b, Prf1, Eno2, Ddr2, Six2, Aldoa, Itga10, Crybg2, Ociad2, Phf21a, Arhgef16, 3110053B16Rik, Cwh43, Xkr4, Katnip, Dgkh, Npr3, Sag, Npy1r, H2-Q5, Gmip, Hmgb1-rs16,
Srpk2, Nlrc3, Ethe1, Gapdh, Kcng3, Btbd16, Rapgef5, Otud5, Iqsec1, Hpgds, Cxadr, Ccl27b, Sytl2, Ccser2, Map3k14, Tbc1d16, Gm6211, Gm28036, Tbc1d5, Prelid2, Arhgap8, Tshz3, Cd209c, Loxl4

Study: GSE115104
